Gene set: CPC006 SKMEL28 6H-sid 26681509-88.8
Species: Homo sapiens
Database: Enrichr library LINCS L1000 Chem Pert
Set type: genes differentially expressed after treatment with a drug or compound
Resource: https://clue.io/

Up-regulated or higher (95):
KBTBD11 ACAA2 LINC00115 SLC30A10 PPFIBP2 IL16 HNRNPH2 PKP3 HUNK GJB3 UBQLN2 ABCC5 ATP1B1 BAX RAB11FIP2 CPA4 UBR7 TAPBPL COMMD8 MAU2 STK38 RAP2A TRIM13 TRIB3 PTK2B
CCHCR1 NPBWR2 PLEKHH3 CDHR1 SPPL2B IGHM APEH PTMA PLK1 RRP1B LDLRAP1 JMJD7 ITGA8 ALMS1 EGOT DRD2 PRKAG2 PMP22 PWP1 C11orf71 MVB12B JUN ADH5 PTPN21 LAMC3
OSBPL7 RBM15B EPS8 CRYGB ALDOB NUP93 INF2 ASB4 SIGLEC8 CDH3 TAOK2 DKFZP434A062 AOX1 ABR H2BC8 CFAP68 HSD17B11 ADCY2 ASMTL FBXO9 SPICE1 TM6SF1 HUS1 C5 TANC2
OGT SASH3 ARID4B PRR16 CLN5 ASRGL1 DNAH9 PDE4DIP PMVK DBH CCL25 CREB1 DDB2 INO80B ING1 C2CD5 ASPN ITGA4 AK2 NUCB2

Down-regulated or lower (61):
- ACRV1 (acrosomal vesicle protein 1)
- ADCY2 (adenylate cyclase 2)
- AGRN (agrin)
- AKIRIN2-AS1
- AKR1A1 (aldo-keto reductase family 1 member A1)
- AKR7A2 (aldo-keto reductase family 7 member A2)
- ALDH3B1 (aldehyde dehydrogenase 3 family member B1)
- ALDH9A1 (aldehyde dehydrogenase 9 family member A1)
- ALDOA (aldolase, fructose-bisphosphate A)
- ARID1A (AT-rich interaction domain 1A)
- ASGR2 (asialoglycoprotein receptor 2)
- ATF7IP (activating transcription factor 7 interacting protein)
- ATP6V0E1 (ATPase H+ transporting V0 subunit e1)
- ATRX (ATRX chromatin remodeler)
- BBX (BBX high mobility group box domain containing)
- BCL7A (BAF chromatin remodeling complex subunit BCL7A)
- BLNK (B cell linker)
- BLOC1S1 (biogenesis of lysosomal organelles complex 1 subunit 1)
- BLVRB (biliverdin reductase B)
- CACNB1 (calcium voltage-gated channel auxiliary subunit beta 1)
- CENPS (centromere protein S)
- CEP85 (centrosomal protein 85)
- CFLAR (CASP8 and FADD like apoptosis regulator)
- CHRD (chordin)
- CLEC1B (C-type lectin domain family 1 member B)
- CLEC2B (C-type lectin domain family 2 member B)
- CNOT8 (CCR4-NOT transcription complex subunit 8)
- COPS8 (COP9 signalosome subunit 8)
- CRB1 (crumbs cell polarity complex component 1)
- CTNNA1 (catenin alpha 1)
- CYP20A1 (cytochrome P450 family 20 subfamily A member 1)
- DKK3 (dickkopf Wnt signaling pathway inhibitor 3)
- DZIP1 (DAZ interacting zinc finger protein 1)
- ENOPH1 (enolase-phosphatase 1)
- EPB41L1 (erythrocyte membrane protein band 4.1 like 1)
- EVA1B (eva-1 homolog B)
- FAM120A (family with sequence similarity 120 member A)
- FAM131B (family with sequence similarity 131 member B)
- GOLPH3 (golgi phosphoprotein 3)
- GRK4 (G protein-coupled receptor kinase 4)
- HROB (homologous recombination factor with OB-fold)
- HS3ST1 (heparan sulfate-glucosamine 3-sulfotransferase 1)
- HSP90AB1 (heat shock protein 90 alpha family class B member 1)
- IDE (insulin degrading enzyme)
- IGFBP1 (insulin like growth factor binding protein 1)
- IGFBP2 (insulin like growth factor binding protein 2)
- ISL1 (ISL LIM homeobox 1)
- MTMR1 (myotubularin related protein 1)
- NGRN (neugrin, neurite outgrowth associated)
- PGM1 (phosphoglucomutase 1)
- PPAN (peter pan homolog)
- PPID (peptidylprolyl isomerase D)
- PPP1R17 (protein phosphatase 1 regulatory subunit 17)
- RFX5 (regulatory factor X5)
- RPN1 (ribophorin I)
- SEC22B (SEC22 homolog B, vesicle trafficking protein)
- SESN1 (sestrin 1)
- STAT5B (signal transducer and activator of transcription 5B)
- TNFRSF21 (TNF receptor superfamily member 21)
- USP22 (ubiquitin specific peptidase 22)
- ZNF79 (zinc finger protein 79)
